Cloxacillin (sodium)_LS 180
Homo sapiens, Harmonizome dataset Tahoe Therapeutics Tahoe 100M Perturbation Atlas

Cloxacillin (sodium) perturbation in LS 180 cell line (Tahoe Therapeutics)

Set type: drug perturbation
Association: gene-drug perturbation associations by differential expression of gene following drug perturbation
Measurement: gene expression by RNA-seq

Increased expression (100):
CD55, NPSR1, ATP1B1, PSD3, GRIN2B, PTPRK, LMO7, ALCAM, MYO1E, LAMA4, EMP1, RNF217, MARCHF3, SVIL, NAB1, PPP3CA, SLC35F3, EGFR, HSP90AA1, FAT1, PITPNC1, ASPH, BCAT1, GLS2, MUC17,
GREB1L, SLC5A3, EZR, PARD3B, FOSB, PDE4D, ARHGAP6, VCAN, MAML3, CALB1, FOS, PHLDA1, AHNAK, CRY1, UNC13B, LGALS3, GBE1, ZSWIM6, RALGPS2, CEACAM5, EXT1, ANXA1, ZFP36L2, SLCO1B3-SLCO1B7, RIGI,
CLOCK, GAREM1, WHRN, B4GALNT3, PPP1R15A, PTPRB, PCDH9, TRPS1, SGMS2, SLC2A1, EHBP1, LSAMP, AFF1, TBC1D8, NALF1, SPATA13, MLF1, CRIM1, RORA, F3, ARHGAP21, PPARD, MYO5B, CCDC91, SLC2A13,
SH3D19, SQSTM1, AKAP13, SLC1A1, GULP1, AKAP12, TRIB1, ATP2B1, SLCO3A1, DCBLD2, CYP3A5, CCSER1, CEACAM6, FAM107B, COBL, PHLDB2, ANTXR2, LAMC2, NABP1, OGDH, DGKH, TJP1, TGFBR3, MT2A, SIK3

Decreased expression (100):
GAPDH, PTMA, RPS6, MDM2, GOLGA4, CEMIP, TMSB10, NDRG1, DSCAM, TPT1, HSPA5, RNF43, RPS2, TNS4, EREG, ZFAND3, ANKRD11, RPL35A, RBM39, PNISR, EIF1, RPS12, GPHN, TNFRSF10B, RPLP1,
FTL, PABPC1, RPL11, RPS19, RPS8, RPLP2, RPL37A, SETD5, SLC7A11, RPL23, RPS3, RPL12, AREG, RPL26, RPS23, NCOR1, RPL9, GPRC5A, RNF145, S100P, EEF2, PRRC2C, RPL19, MED13L, RBPJ,
RPL7, CTNNB1, RPL36, RPL34, SCD, RPS24, NPM1, FAM13A, RPS29, RPL5, HSD17B12, RAB1A, GARS1, CSNK1A1, TAF15, HSP90B1, RPL31, RPL17-C18orf32, MUC6, RPS25, PKM, OGA, WAC, EPCAM, LUC7L3,
RPS13, KIF5B, TRIM2, ESRP1, KMT2E, UBA6, ZNF292, ARL15, PUM2, RPL7A, ATF4, RPS27A, COG5, PIGR, PPP2R2A, RAB3GAP1, ITGB1, RPL32, RPS27, CD46, PAN3, DDIT4, ANXA2, MON2, TAF1D
